CRCGN009_HEPG2_24H:J01
Homo sapiens, Harmonizome dataset Carcinogenome Chemical Perturbation Carcinogenicity Signatures

1-[2,2-dichloro-1-(4-ethylphenyl)ethyl]-4-ethylbenzene 20.71 um perturbation at 24 h in HEPG2 (Carcinogenome)

Set type: small molecule perturbation
Association: gene-small molecule perturbation associations by differential expression of gene following small molecule perturbation
Measurement: gene expression by L1000 assay

Increased expression (20):
ATP11B, ABCC5, BACE2, E2F2, RPL39L, IKBKE, CYCS, PHKA1, PRR15L, RRS1, MAP7, MAPKAPK5, RAB21, MAST2, LPAR2, SOCS2, DNAJB2, RPS6KA1, GNPDA1, GATA2

Decreased expression (24):
HERPUD1 TARBP1 NRIP1 PCNA CAB39 MAPK13 TLR4 EGF GNAS ACAA1 FBXO7 HMGCS1 ABL1 DDIT4 HMGCR NFKBIA FDFT1 ST6GALNAC2 LDHD CXCL2 TCTN1 CASP7 ZNF586 LY6G6F-LY6G6D
